Organism: Homo sapiens
Source: Harmonizome dataset CMAP Signatures of Differentially Expressed Genes for Small Molecules
Set type: small molecule perturbation
Association: gene-small molecule associations by differential expression of gene following small molecule perturbation
Measurement: gene expression by microarray

Increased expression (99):
- EPHA2 (EPH receptor A2)
- MORC3 (MORC family CW-type zinc finger 3)
- MCL1 (MCL1 apoptosis regulator, BCL2 family member)
- AKAP8L (A-kinase anchoring protein 8 like)
- SFPQ (splicing factor proline and glutamine rich)
- N4BP2L2 (NEDD4 binding protein 2 like 2)
- YRDC (yrdC N6-threonylcarbamoyltransferase domain containing)
- STX3 (syntaxin 3)
- HSF2 (heat shock transcription factor 2)
- ELF3 (E74 like ETS transcription factor 3)
- ATF7IP (activating transcription factor 7 interacting protein)
- HCFC2 (host cell factor C2)
- EFNA1 (ephrin A1)
- THAP1 (THAP domain containing 1)
- SLC19A2 (solute carrier family 19 member 2)
- CLK4 (CDC like kinase 4)
- NFAT5 (nuclear factor of activated T cells 5)
- HOXC13 (homeobox C13)
- PPP1R15A (protein phosphatase 1 regulatory subunit 15A)
- IKZF5 (IKAROS family zinc finger 5)
- RBM48 (RNA binding motif protein 48)
- RARG (retinoic acid receptor gamma)
- DDX3X (DEAD-box helicase 3 X-linked)
- JUN (Jun proto-oncogene, AP-1 transcription factor subunit)
- IP6K2 (inositol hexakisphosphate kinase 2)
- ZNF654 (zinc finger protein 654)
- CLK1 (CDC like kinase 1)
- OVOL1 (ovo like transcriptional repressor 1)
- RLF (RLF zinc finger)
- H1-6 (H1.6 linker histone, cluster member)
- ADM (adrenomedullin)
- IRS2 (insulin receptor substrate 2)
- ETNK1 (ethanolamine kinase 1)
- MAFG (MAF bZIP transcription factor G)
- PDP1 (pyruvate dehydrogenase phosphatase catalytic subunit 1)
- ATF3 (activating transcription factor 3)
- KPNA4 (karyopherin subunit alpha 4)
- YTHDC1 (YTH N6-methyladenosine RNA binding protein C1)
- EED (embryonic ectoderm development)
- DDIT3 (DNA damage inducible transcript 3)
- ZFX (zinc finger protein X-linked)
- AMOTL2 (angiomotin like 2)
- NR4A3 (nuclear receptor subfamily 4 group A member 3)
- ZBTB40 (zinc finger and BTB domain containing 40)
- VPS11 (VPS11 core subunit of CORVET and HOPS complexes)
- CCN1 (cellular communication network factor 1)
- KLHL24 (kelch like family member 24)
- HIC2 (HIC ZBTB transcriptional repressor 2)
- DUSP1 (dual specificity phosphatase 1)
- PPP3R1 (protein phosphatase 3 regulatory subunit B, alpha)
- CCNL1 (cyclin L1)
- NR4A2 (nuclear receptor subfamily 4 group A member 2)
- KLF10 (KLF transcription factor 10)
- TCF25 (TCF25 ribosome quality control complex subunit)
- ACVR2A (activin A receptor type 2A)
- TGFB2 (transforming growth factor beta 2)
- GEM (GTP binding protein overexpressed in skeletal muscle)
- KLF6 (KLF transcription factor 6)
- AVPI1 (arginine vasopressin induced 1)
- DLX2 (distal-less homeobox 2)
- CCN2 (cellular communication network factor 2)
- SIK1 (salt inducible kinase 1)
- FOS (Fos proto-oncogene, AP-1 transcription factor subunit)
- ZNF335 (zinc finger protein 335)
- BCL6 (BCL6 transcription repressor)
- KLHL20 (kelch like family member 20)
- IER2 (immediate early response 2)
- TNFRSF10B (TNF receptor superfamily member 10b)
- SERTAD3 (SERTA domain containing 3)
- SLC35F5 (solute carrier family 35 member F5)
- RGS16 (regulator of G protein signaling 16)
- ID3 (inhibitor of DNA binding 3)
- DUSP4 (dual specificity phosphatase 4)
- ZMYM2 (zinc finger MYM-type containing 2)
- NR4A1 (nuclear receptor subfamily 4 group A member 1)
- CYP1A1 (cytochrome P450 family 1 subfamily A member 1)
- CDKN2AIP (CDKN2A interacting protein)
- RASSF1 (Ras association domain family member 1)
- ZNF281 (zinc finger protein 281)
- STRN3 (striatin 3)
- NEAT1 (nuclear paraspeckle assembly transcript 1)
- CCNT2 (cyclin T2)
- AMD1 (adenosylmethionine decarboxylase 1)
- EDN1 (endothelin 1)
- TOPORS (TOP1 binding arginine/serine rich protein, E3 ubiquitin ligase)
- SGPP1 (sphingosine-1-phosphate phosphatase 1)
- ACP3 (acid phosphatase 3)
- RBM5 (RNA binding motif protein 5)
- ZNF143 (zinc finger protein 143)
- EWSR1 (EWS RNA binding protein 1)
- MAFF (MAF bZIP transcription factor F)
- BTG1 (BTG anti-proliferation factor 1)
- KLF5 (KLF transcription factor 5)
- TFAP2C (transcription factor AP-2 gamma)
- ZMYM5 (zinc finger MYM-type containing 5)
- ANKRD12 (ankyrin repeat domain 12)
- TXNIP (thioredoxin interacting protein)
- EGR1 (early growth response 1)
- NR3C1 (nuclear receptor subfamily 3 group C member 1)

Decreased expression (100):
- SLC25A28 (solute carrier family 25 member 28)
- GTF2E1 (general transcription factor IIE subunit 1)
- TRMT61B (tRNA methyltransferase 61B)
- ADAT1 (adenosine deaminase tRNA specific 1)
- STN1 (STN1 subunit of CST complex)
- TTC4 (tetratricopeptide repeat domain 4)
- FYCO1 (FYVE and coiled-coil domain autophagy adaptor 1)
- MTHFSD (methenyltetrahydrofolate synthetase domain containing)
- ANKRD46 (ankyrin repeat domain 46)
- DNAAF2 (dynein axonemal assembly factor 2)
- EIF2B3 (eukaryotic translation initiation factor 2B subunit gamma)
- RSAD1 (radical S-adenosyl methionine domain containing 1)
- TBC1D31 (TBC1 domain family member 31)
- RHPN1-AS1 (RHPN1 antisense RNA 1)
- JRKL (JRK like)
- ZNF248 (zinc finger protein 248)
- CBY1 (chibby 1, beta catenin antagonist)
- ZBED8 (zinc finger BED-type containing 8)
- POLR3B (RNA polymerase III subunit B)
- RIGI (RNA sensor RIG-I)
- AGGF1 (angiogenic factor with G-patch and FHA domains 1)
- SH2D4A (SH2 domain containing 4A)
- TRIM16 (tripartite motif containing 16)
- LOC730101 (uncharacterized LOC730101)
- ZBTB24 (zinc finger and BTB domain containing 24)
- POP1 (POP1 ribonuclease P/MRP subunit)
- ZNHIT2 (zinc finger HIT-type containing 2)
- TRIM45 (tripartite motif containing 45)
- ARMCX1 (armadillo repeat containing X-linked 1)
- USP20 (ubiquitin specific peptidase 20)
- SALL2 (spalt like transcription factor 2)
- GEMIN6 (gem nuclear organelle associated protein 6)
- PLA2G3 (phospholipase A2 group III)
- EEF2KMT (eukaryotic elongation factor 2 lysine methyltransferase)
- THAP7 (THAP domain containing 7)
- GCNT1 (glucosaminyl (N-acetyl) transferase 1)
- PTCD2 (pentatricopeptide repeat domain 2)
- WDR3 (WD repeat domain 3)
- PPAN (peter pan homolog)
- ASB13 (ankyrin repeat and SOCS box containing 13)
- C9orf40 (chromosome 9 open reading frame 40)
- PALB2 (partner and localizer of BRCA2)
- ZNF239 (zinc finger protein 239)
- FAM86B1 (family with sequence similarity 86 member B1 (gene/pseudogene))
- LOC202181
- EGR3 (early growth response 3)
- RRP9 (ribosomal RNA processing 9, U3 small nucleolar RNA binding protein)
- THNSL1 (threonine synthase like 1)
- ANKZF1 (ankyrin repeat and zinc finger peptidyl tRNA hydrolase 1)
- NELFE (negative elongation factor complex member E)
- LOC100287590
- DNAJC17 (DnaJ heat shock protein family (Hsp40) member C17)
- KRCC1 (lysine rich coiled-coil 1)
- ZNF23 (zinc finger protein 23)
- MAP6D1 (MAP6 domain containing 1)
- ZC3H4 (zinc finger CCCH-type containing 4)
- FJX1 (four-jointed box kinase 1)
- CBR3 (carbonyl reductase 3)
- RPP40 (ribonuclease P/MRP subunit p40)
- S100PBP (S100P binding protein)
- TFB1M (transcription factor B1, mitochondrial)
- MUTYH (mutY DNA glycosylase)
- SH2B3 (SH2B adaptor protein 3)
- RNASEL (ribonuclease L)
- FPGT (fucose-1-phosphate guanylyltransferase)
- TRMT1L (tRNA methyltransferase 1L)
- EXOC2 (exocyst complex component 2)
- KLHL27 (kelch like family member 27)
- NDE1 (nudE neurodevelopment protein 1)
- BATF (basic leucine zipper ATF-like transcription factor)
- SNUPN (snurportin 1)
- SRGAP2 (SLIT-ROBO Rho GTPase activating protein 2)
- FADD (Fas associated via death domain)
- ZXDC (ZXD family zinc finger C)
- PPP1R3D (protein phosphatase 1 regulatory subunit 3D)
- PARP12 (poly(ADP-ribose) polymerase family member 12)
- GEMIN4 (gem nuclear organelle associated protein 4)
- ZNF302 (zinc finger protein 302)
- ZIC1 (Zic family zinc finger 1)
- OXSM (3-oxoacyl-ACP synthase, mitochondrial)
- FANCF (FA complementation group F)
- MKKS (MKKS centrosomal shuttling protein)
- ZNF839 (zinc finger protein 839)
- RHOBTB1 (Rho related BTB domain containing 1)
- ST3GAL5 (ST3 beta-galactoside alpha-2,3-sialyltransferase 5)
- ZSCAN9 (zinc finger and SCAN domain containing 9)
- XBP1 (X-box binding protein 1)
- GALNT14 (polypeptide N-acetylgalactosaminyltransferase 14)
- DET1 (DET1 partner of COP1 E3 ubiquitin ligase)
- PAAF1 (proteasomal ATPase associated factor 1)
- NDST2 (N-deacetylase and N-sulfotransferase 2)
- SACS (sacsin molecular chaperone)
- ZNF623 (zinc finger protein 623)
- NINL (ninein like)
- GUCY1B2 (guanylate cyclase 1 soluble subunit beta 2 (pseudogene))
- RRS1 (regulator of ribosome synthesis 1)
- TRIM27 (tripartite motif containing 27)
- THYN1 (thymocyte nuclear protein 1)
- EHD3 (EH domain containing 3)
- RDH14 (retinol dehydrogenase 14)

Set: digitoxigenin-4801
